Organism: Homo sapiens
Source: Harmonizome dataset NIBR DRUG-seq U2OS MoA Box Gene Expression Profiles
Set type: drug perturbation
Association: gene-drug perturbation associations by differential expression of gene following drug perturbation
Measurement: gene expression by RNA-seq

Increased expression (2):
VIM MYL6

Gene list: AC-50-JK54_0.01uM
Dose=0.01uM, Clomipramine, Serotonin Transporter (SERT) Inhibitors targeting SLC6A4 (Novartis, 2801)
Link: https://pubchem.ncbi.nlm.nih.gov/compound/2801
